Up-regulated Genes In Cerebellum Of Dox Treated FRDAkd Mice At 20 Wk GSE98790
Mus musculus, Enrichr library HDSigDB Mouse 2021

Study: GSE98790
Set type: gene signatures collected for Huntington's disease research
Resource: https://www.hdinhd.org/

Genes (12):
Col23a1, Vcam1, Aldh1l1, Wnt7b, Ivd, Atp13a4, Casp1, Slc1a2, Rida, Slc38a5, Cabp2, Etnppl
